Adipocyte Derived Days Injury GSE126514 1
Mus musculus, Enrichr library RNAseq Automatic GEO Signatures Mouse

Study: GSE126514
Set type: genes differentially expressed between conditions of a GEO RNA-seq study

Up-regulated or higher (250):
A530016L24Rik, Ablim2, Acaca, Acacb, Acox1, Acsl1, Acvr1c, Adhfe1, Adipoq, Adipor2, Adrb3, Ahnak, Aldh1a7, Aldh3b2, Aldh6a1, Amy1, Ankef1, Anp32a, Aoc3, Aqp7, Arap2, Arhgef12, Atf7, Atl3, Atp1a2,
Atp2b4, Atp6-ps, B3galt2, Bche, Bkgd, Bmpr2, Ca5b, Cacng7, Capns1, Cat, Cd180, Cd247, Cdc27, Cdo1, Cdsn, Celsr2, Ces1d, Ces1f, Chdh, Cidec, Ckm, Comt, Cpeb4, Crebbp, Crebrf,
Cspg4, Ctdspl, Cyp2e1, Cyp2f2, Dbi, Dgat2, Dhdh, Dhx9, Dlc1, Dst, Ehd2, Eif5b, Epas1, Fabp4, Fasn, Ffar2, Fgf1, Fnbp1, Fry, Ftl1-ps1, Fyco1, Fzd4, Gatad2b, Gbp2b, Ghr,
Glul, GM10718, GM10719, GM10800, GM10801, Gm11407, Gm13340, Gm13341, Gm13841, GM20721, GM21738, Gm28661, Gm4076, Gm42927, Gm8210, Gm9845, Gnai1, Gprin3, Gstz1, Gvin2, Gys2, Hacd2, Hcar1, Hcar2, Heph,
Hipk1, Hipk2, Hivep1, Hnrnpul2, Huwe1, Ighm, Insig1, Insr, Kcnk3, Klb, Klf15, Kpna6, Krt15, Krt6b, Lars2, Ldhd, Lep, Lgals12, Lipe, Lpl, Lrg1, Lrp6, Lrrc58, Man2a2, Map3k20,
Mbnl1, Med13, Mmachc, Mmd, Mme, Mrap, mt-Atp6, mt-Atp8, mt-Co1, mt-Co2, mt-Co3, mt-Cytb, mt-Nd1, mt-Nd2, mt-Nd4, mt-Nd4l, mt-Nd5, mt-Nd6, Mtrnr2l7, Mup13, Mup17, Mup15, Myh1, Nat8l, Neb,
Negr1, Net1, Nfat5, Nfia, Nnat, Nr1d1, Nsd1, Orm1, Palmd, Pank3, Paqr9, Pck1, Pcx, Pde3b, Peg3, Pfkfb3, Phc3, Pik3r1, Pkp2, Plin1, Plin4, Pnpla2, Pon1, Ppargc1a, Ppp1r1a,
Prlr, Prr15l, Prrc2c, Prxl2a, Psapl1, Tns1, Rab7, Rasgrf2, Rbbp6, Rc3h1, Reep6, Rel, Retn, Rgs7, RP23-145I16.3, Rpl3-ps1, Rps6ka3, Rtn4, Sash1, Satb1, Cd36, Scd1, Sdr16c6, Setd7, Sh3pxd2a,
Sik2, Slc1a3, Slc22a23, Slc22a3, Slc24a3, Slc27a1, Slc2a4, Slc5a3, Smg1, Smoc1, Sntb1, Sod1, Sort1, Sowahc, Sptbn1, Sult1a1, Sun2, Taok1, Tenm4, Thrsp, Timp4, Tmem179, Tmem245, Tmem45b, Tmt1a,
Tnrc6b, Tob1, Tppp, Trak1, Trarg1, Trf, Trhde, Trp53inp2, Trp63, Tshr, Ttn, Txlng, Ubr5, Uhmk1, Utrn, Vnn1, Wdr26, Wnk1, Xirp2, Zbtb20, Zeb2, Zfhx3, Zfp106, Zfp174, Zfp280d

Down-regulated or lower (250):
Abhd8, Ackr3, Actg1, Adamts15, Adamts1, Adgrd1, Adora2b, Ak1, Akt1, Anxa1, Anxa2, Anxa5, Ap2m1, Ap2m1-ps, Arf4, Arhgef19, Arl1, Arsi, Aspn, Bcat1, Bmp1, Bsg, C1qtnf5, C1ra, C1s1,
CAAA01147332.1, Calr, Calu, Ccl2, Ccl7, Ccn5, Cd248, Cd34, Cd63, Cdc20, Cdca5, Cdk1, Cebpb, Cebpd, Cfb, Cfl1, Ckap4, Col14a1, Col16a1, Col1a1, Col1a2, Col3a1, Col5a1, Col5a2, Col5a3,
Col6a1, Col6a2, Cpxm1, Creb3l1, Csf2, Cthrc1, Ctsh, Cxcl1, Cxcl5, Cyp7b1, Dbx2, Dcn, Ddost, Dnmt3l, Dock10, Dtwd1, Dynll1, Ecm1, Ecscr, Efemp1, Efemp2, Lbp, Eif1, Eif5a, Emilin2,
Enkd1, Eno1, Fam237b, Fbln2, Fkbp10, Fkbp11, Fkbp9, Fn1, Fos, Fst, Fstl1, Ftl1, Gadd45g, Galnt12, Gfpt2, Gja1, Gjb3, Gjb5, Gm13461, GM20503, Gm20547, Gm3883, Gmppb, Gpr153, Hapln4,
Has1, HIST1H2AP, Hmgb1, Hmgn2, Hoxb2, Hspa1b, Hspa5, Htra1, Ier3, Ifi205, Igfbp6, Il11ra1, Il13ra1, Il33, Il6, Itgb1, Itm2a, Jam3, Junb, Jund, Kcnd1, Kdelr2, Kdelr3, Laptm4a, Lgals1,
Lgi3, LHFP, Lman1, Lmna, Lnx1, Lox, Loxl2, Lum, Ly6a, Ly6c1, Maged1, Maged2, Manf, Mmp14, Mmp2, Mmp23, Mmp3, Mgat2, Morf4l2, Mppe1, Mt1, Mtch1, Naprt, Ndrg1, Nfkbia,
Ngf, Nr4a1, Nrde2, Nucb1, Oaf, Ogn, Olfml3, P4ha1, P4ha2, P4hb, Pcolce, Pcsk5, Pdia3, Pdia5, Pdia6, Pgam1, Pgk1, Pi16, Pkm, Pkmyt1, Plat, Plaur, Plod1, Plod3, Pofut4,
Postn, Ppib, Ppic, Prdx1, Prg4, Pros1, Ptgis, Ptgs2, Rangrf, Rarres2, Rasl11a, Rcan1, Rcn1, Rcn3, Rhoj, Ripor3, Rnase4, Rnd1, Rnh1, Rpn1, Rpn2, Rps2, Rps27a-ps2, Rps6ka4, S1pr3, Saa3,
Selenof, Serpinb1a, Serpinb2, Serpinf1, Serping1, Serpinh1, Sfrp2, Sfrp4, Slc16a3, Slc38a10, Slc39a14, Slc39a7, Socs1, Socs3, Sod3, Sparc, Ssr1, Ssr2, Stard3nl, Steap1, Stt3a, Surf4, Tfpi2, Tgfbr2, Thbs2,
Timp1, Tmc6, Tmed2, Tmed3, Tmem107, Tmem119, Tmem237, Tmem59, Tnfaip2, Tnfaip6, Tnfrsf11b, Tnfsf9, Tpi1, Tram1, Trim47, Trp53i13, Tuba1a, Tubb3, Tubb6, Txndc5, Ubb, Ugdh, Wls, Wnt9a
